Organism: Homo sapiens
Source: Harmonizome dataset NIBR DRUG-seq U2OS MoA Box Gene Expression Profiles
Set type: drug perturbation
Association: gene-drug perturbation associations by differential expression of gene following drug perturbation
Measurement: gene expression by RNA-seq

Increased expression (1):
- COX6B1 (cytochrome c oxidase subunit 6B1)

Set: BB-42-FF52_0.01uM
Dose=0.01uM, Midostaurin, Flt3 (FLK2/STK1) Inhibitors;Angiogenesis Inhibitors;Inhibitors of Signal Transduction Pathways;Protein Kinase C (PKC) Inhibitors targeting FLT3, PRKCQ (Novartis, 9829523)
Link: https://pubchem.ncbi.nlm.nih.gov/compound/9829523
